Organism: Homo sapiens
Source: Harmonizome dataset Tahoe Therapeutics Tahoe 100M Perturbation Atlas
Set type: drug perturbation
Association: gene-drug perturbation associations by differential expression of gene following drug perturbation
Measurement: gene expression by RNA-seq

Increased expression (100):
- HSP90AB1 (heat shock protein 90 alpha family class B member 1)
- EEF2 (eukaryotic translation elongation factor 2)
- HSP90AA1 (heat shock protein 90 alpha family class A member 1)
- TXNRD1 (thioredoxin reductase 1)
- POTEF (POTE ankyrin domain family member F)
- PABPC1 (poly(A) binding protein cytoplasmic 1)
- TFPI2 (tissue factor pathway inhibitor 2)
- PRKDC (protein kinase, DNA-activated, catalytic subunit)
- SYNE2 (spectrin repeat containing nuclear envelope protein 2)
- EGR1 (early growth response 1)
- ATP1B3 (ATPase Na+/K+ transporting subunit beta 3)
- PCBP2 (poly(rC) binding protein 2)
- ELL2 (elongation factor for RNA polymerase II 2)
- TPM3 (tropomyosin 3)
- HSPD1 (heat shock protein family D (Hsp60) member 1)
- TPI1 (triosephosphate isomerase 1)
- KPNA4 (karyopherin subunit alpha 4)
- GRAMD1B (GRAM domain containing 1B)
- HSPA8 (heat shock protein family A (Hsp70) member 8)
- SEMA3C (semaphorin 3C)
- KTN1 (kinectin 1)
- RRM2 (ribonucleotide reductase regulatory subunit M2)
- VIM (vimentin)
- POLR2A (RNA polymerase II subunit A)
- PKM (pyruvate kinase M1/2)
- EIF4G2 (eukaryotic translation initiation factor 4 gamma 2)
- EEF1A1 (eukaryotic translation elongation factor 1 alpha 1)
- PDE10A (phosphodiesterase 10A)
- DNAJC5 (DnaJ heat shock protein family (Hsp40) member C5)
- WNK1 (WNK lysine deficient protein kinase 1)
- UBC (ubiquitin C)
- CCT3 (chaperonin containing TCP1 subunit 3)
- TOP2A (DNA topoisomerase II alpha)
- BRD2 (bromodomain containing 2)
- WWOX (WW domain containing oxidoreductase)
- PHLDA1 (pleckstrin homology like domain family A member 1)
- SNRNP200 (small nuclear ribonucleoprotein U5 subunit 200)
- PRRC2A (proline rich coiled-coil 2A)
- ATP5F1B (ATP synthase F1 subunit beta)
- MYH9 (myosin heavy chain 9)
- VCL (vinculin)
- MARCHF4 (membrane associated ring-CH-type finger 4)
- FLNA (filamin A)
- LOC112694756 (uncharaterized LOC112694756)
- EIF4A1 (eukaryotic translation initiation factor 4A1)
- NR4A2 (nuclear receptor subfamily 4 group A member 2)
- HERC4 (HECT and RLD domain containing E3 ubiquitin protein ligase 4)
- XRCC5 (X-ray repair cross complementing 5)
- STC1 (stanniocalcin 1)
- SET (SET nuclear proto-oncogene)
- PDLIM5 (PDZ and LIM domain 5)
- CLTC (clathrin heavy chain)
- ENO1 (enolase 1)
- HOMER1 (homer scaffold protein 1)
- PTMS (parathymosin)
- PFN1 (profilin 1)
- NUP155 (nucleoporin 155)
- ITGB1 (integrin subunit beta 1)
- TIPARP (TCDD inducible poly(ADP-ribose) polymerase)
- NR4A3 (nuclear receptor subfamily 4 group A member 3)
- LDHB (lactate dehydrogenase B)
- UBR4 (ubiquitin protein ligase E3 component n-recognin 4)
- ACTG1 (actin gamma 1)
- IPO7 (importin 7)
- SRRM2 (serine/arginine repetitive matrix 2)
- TUBA1B (tubulin alpha 1b)
- MYPN (myopalladin)
- EIF4G1 (eukaryotic translation initiation factor 4 gamma 1)
- NCAPD2 (non-SMC condensin I complex subunit D2)
- SLC38A2 (solute carrier family 38 member 2)
- SMC4 (structural maintenance of chromosomes 4)
- REL (REL proto-oncogene, NF-kB subunit)
- YBX1 (Y-box binding protein 1)
- PRPF8 (pre-mRNA processing factor 8)
- HCFC1 (host cell factor C1)
- HNRNPM (heterogeneous nuclear ribonucleoprotein M)
- DYNC1H1 (dynein cytoplasmic 1 heavy chain 1)
- TRIP12 (thyroid hormone receptor interactor 12)
- SFPQ (splicing factor proline and glutamine rich)
- TWF1 (twinfilin actin binding protein 1)
- TEAD1 (TEA domain transcription factor 1)
- IGF1R (insulin like growth factor 1 receptor)
- HNRNPA2B1 (heterogeneous nuclear ribonucleoprotein A2/B1)
- ACTR2 (actin related protein 2)
- SMURF2 (SMAD specific E3 ubiquitin protein ligase 2)
- DDAH1 (dimethylarginine dimethylaminohydrolase 1)
- NR4A1 (nuclear receptor subfamily 4 group A member 1)
- ADAR (adenosine deaminase RNA specific)
- FOXM1 (forkhead box M1)
- CCT4 (chaperonin containing TCP1 subunit 4)
- U2SURP (U2 snRNP associated SURP domain containing)
- CCT6A (chaperonin containing TCP1 subunit 6A)
- MEF2D (myocyte enhancer factor 2D)
- LDHA (lactate dehydrogenase A)
- SNAP25 (synaptosome associated protein 25)
- PTGES3 (prostaglandin E synthase 3)
- ZSWIM6 (zinc finger SWIM-type containing 6)
- HMGA1 (high mobility group AT-hook 1)
- APLP2 (amyloid beta precursor like protein 2)
- FTH1 (ferritin heavy chain 1)

Decreased expression (100):
- ZCCHC7 (zinc finger CCHC-type containing 7)
- AFF3 (ALF transcription elongation factor 3)
- HSPA5 (heat shock protein family A (Hsp70) member 5)
- KCNMA1 (potassium calcium-activated channel subfamily M alpha 1)
- ITPR2 (inositol 1,4,5-trisphosphate receptor type 2)
- MTHFD1L (methylenetetrahydrofolate dehydrogenase (NADP+ dependent) 1 like)
- TAS2R14 (taste 2 receptor member 14)
- HSP90B1 (heat shock protein 90 beta family member 1)
- GFPT1 (glutamine--fructose-6-phosphate transaminase 1)
- ERO1A (endoplasmic reticulum oxidoreductase 1 alpha)
- RAD51B (RAD51 paralog B)
- RSF1 (remodeling and spacing factor 1)
- PTMA (prothymosin alpha)
- SHANK2 (SH3 and multiple ankyrin repeat domains 2)
- FMNL2 (formin like 2)
- ATXN1 (ataxin 1)
- COPA (coat protein complex I subunit alpha)
- TANC2 (tetratricopeptide repeat, ankyrin repeat and coiled-coil containing 2)
- ASH1L (ASH1 like histone lysine methyltransferase)
- GBE1 (1,4-alpha-glucan branching enzyme 1)
- RPS3 (ribosomal protein S3)
- RPL35A (ribosomal protein L35a)
- PATJ (PATJ crumbs cell polarity complex component)
- BIRC6 (baculoviral IAP repeat containing 6)
- CANX (calnexin)
- AKAP9 (A-kinase anchoring protein 9)
- NF1 (neurofibromin 1)
- THSD4 (thrombospondin type 1 domain containing 4)
- RAB1A (RAB1A, member RAS oncogene family)
- TPT1 (tumor protein, translationally-controlled 1)
- SAMD4A (sterile alpha motif domain containing 4A)
- ZBTB20 (zinc finger and BTB domain containing 20)
- MAP4 (microtubule associated protein 4)
- AP3B1 (adaptor related protein complex 3 subunit beta 1)
- CAMKMT (calmodulin-lysine N-methyltransferase)
- UBE2E2 (ubiquitin conjugating enzyme E2 E2)
- GOLGB1 (golgin B1)
- YBX3 (Y-box binding protein 3)
- RPL37A (ribosomal protein L37a)
- BCAS3 (BCAS3 microtubule associated cell migration factor)
- RBM39 (RNA binding motif protein 39)
- TRA2A (transformer 2 alpha homolog)
- SCD (stearoyl-CoA desaturase)
- NABP1 (nucleic acid binding protein 1)
- PTK2 (protein tyrosine kinase 2)
- RPL34 (ribosomal protein L34)
- HMGA2 (high mobility group AT-hook 2)
- AGAP1 (ArfGAP with GTPase domain, ankyrin repeat and PH domain 1)
- ZMYND8 (zinc finger MYND-type containing 8)
- EGFR (epidermal growth factor receptor)
- TMEM165 (transmembrane protein 165)
- CD2AP (CD2 associated protein)
- RERE (arginine-glutamic acid dipeptide repeats)
- RPL31 (ribosomal protein L31)
- SENP6 (SUMO specific peptidase 6)
- HLA-B (major histocompatibility complex, class I, B)
- NCOA7 (nuclear receptor coactivator 7)
- IFIH1 (interferon induced with helicase C domain 1)
- CAVIN1 (caveolae associated protein 1)
- BABAM2 (BRISC and BRCA1 A complex member 2)
- SCMH1 (Scm polycomb group protein homolog 1)
- SLC60A2 (solute carrier family 60 member 2)
- ANKRD12 (ankyrin repeat domain 12)
- BBX (BBX high mobility group box domain containing)
- DDX17 (DEAD-box helicase 17)
- MON2 (MON2 regulator of endosome-to-Golgi trafficking)
- SBF2 (SET binding factor 2)
- AEBP2 (AE binding protein 2)
- LOXL2 (lysyl oxidase like 2)
- MT2A (metallothionein 2A)
- KDM3A (lysine demethylase 3A)
- PITPNC1 (phosphatidylinositol transfer protein cytoplasmic 1)
- RPS8 (ribosomal protein S8)
- MDGA2 (MAM domain containing glycosylphosphatidylinositol anchor 2)
- FNDC3B (fibronectin type III domain containing 3B)
- KDM4B (lysine demethylase 4B)
- COG6 (component of oligomeric golgi complex 6)
- ERC1 (ELKS/RAB6-interacting/CAST family member 1)
- TLK1 (tousled like kinase 1)
- FNIP1 (folliculin interacting protein 1)
- BMAL2 (basic helix-loop-helix ARNT like 2)
- ATF6 (activating transcription factor 6)
- SND1 (staphylococcal nuclease and tudor domain containing 1)
- WSB1 (WD repeat and SOCS box containing 1)
- TMEM263 (transmembrane protein 263)
- OGT (O-linked N-acetylglucosamine (GlcNAc) transferase)
- SUPT3H (SPT3 homolog, SAGA and STAGA complex component)
- RPS27 (ribosomal protein S27)
- RPL26 (ribosomal protein L26)
- DOCK7 (dedicator of cytokinesis 7)
- EHBP1 (EH domain binding protein 1)
- SEC31A (SEC31 homolog A, COPII component)
- RPL37 (ribosomal protein L37)
- MBD5 (methyl-CpG binding domain protein 5)
- RABGEF1 (RAB guanine nucleotide exchange factor 1)
- SRP72 (signal recognition particle 72)
- RICTOR (RPTOR independent companion of MTOR complex 2)
- MACF1 (microtubule actin crosslinking factor 1)
- PDIA5 (protein disulfide isomerase family A member 5)
- MYL12A (myosin light chain 12A)

Gene list: Allantoin_NCI-H23
Allantoin perturbation in NCI-H23 cell line (Tahoe Therapeutics)
